# PPID

Organism: Homo sapiens
Source: CM4AI KOLF21J CRISPRi Gene Perturbation Atlas, Harmonizome

Up-regulated genes (259):
ABCB5, ABHD16B, ADAM11, ADGRG7, AICDA, AIFM2, AIPL1, ALDH3B2, ALLC, ALOX15B, ANKRD18A, APOL6, ARHGAP15, ARHGAP20, ASCL3, AVP, AVPR2, BAZ1A, BGN, BTBD16, C10orf90, C11orf16, C13orf46, C1orf141, C8orf90,
CALHM5, CAMTA1, CAPSL, CCDC184, CCDC83, CCN3, CCNE2, CCNI2, CD226, CD248, CD300LG, CD68, CD84, CDKN2A, CENPL, CEP295NL, CFAP92, CHRD, CIMIP2A, CLDN34, CLIP3, CLRN1, CMTM6, CNBP, CNGB1,
CNKSR1, CPB2, CPLX4, CREM, CRYGB, CRYGN, CSNK2A2IP, CUEDC2, CX3CR1, CYSLTR1, DDX43, DNAJB7, DNAJC10, DOHH, DRD1, ECE2, EDNRA, EIF2S3, EIF3CL, ENTPD8, EPCIP, ERRFI1, ETV2, EVPL, FAM209B,
FAM240A, FAM90A11, FAM90A12, GABRA4, GALNT4, GALNTL5, GATA5, GFI1, GLT6D1, GPR179, GTF2A2, GTF2IRD2, H4C1, HAUS6, HBG2, HBZ, HES2, HGFAC, HK3, HLA-DQA1, HSPB9, HTR1E, IFIT1B, IGSF22, IL12B,
IL16, IL18RAP, ISL1, ISM2, ITGAL, ITGB7, KNSTRN, L3MBTL1, LAMP5, LCN12, LOC124900192, LRRD1, LY6L, MAB21L1, MAP4K5, MBLAC1, MCM8, MEIG1, MFAP5, MFN1, MUC22, MYL7, MYLK2, MYOCD, NAA11,
NEUROD2, NHLH1, NLRP11, NPIPA8, NRG1, NT5M, NUGGC, OASL, OPALIN, OPN4, OR10AG1, OR2L3, OR56B1, OR9H1, ORMDL3, OSBPL3, OSTN, P2RX3, P2RY13, PALLD, PBX3, PCDHB8, PCDHGA8, PCDHGB1, PCYT2,
PEX39, PIGZ, PLA2G4E, PLEC, PLK5, PNLIPRP1, PNMA5, PNN, POLR2A, POU3F3, PPOX, PPP1R3C, PRB4, PRELP, PRIMPOL, PRPH, PRR4, PRSS33, PRSS55, PTPRN, PWWP3B, RAB41, RABIF, RAET1E, RD3,
RIT1, RMDN3, RNF141, ROPN1B, SCN3A, SERGEF, SERPINB8, SF3B1, SFTPB, SH2D6, SH3TC2, SHC3, SHISA3, SIM1, SLC11A1, SLC25A52, SLC26A1, SLC38A3, SLC45A2, SLC6A19, SLC6A20, SLC7A4, SMCO1, SMG9, SMIM20,
SMLR1, SNX6, SOD2, SOWAHB, SOX18, SP7, SPACA7, SPATA31A1, SPDYE6, SPINK4, SRR, SSMEM1, STEAP1B, SUFU, SYNGR4, TAF1L, TEDC1, TEX13B, TF, TGM4, TH, TLCD4, TLE5, TLR4, TMEM217,
TMEM40, TMEM42, TMPPE, TMPRSS11F, TNFSF10, TNFSF15, TPGS2, TRARG1, TRPM5, TRPM8, TSPO2, TTLL8, ULK2, UPK3B, VANGL2, VAX2, VPS4B, VSX2, VXN, WDFY4, WFDC1, WNT16, XRCC1, XRCC2, YBX2,
ZDHHC15, ZMYND15, ZNF223, ZNF311, ZNF345, ZNF366, ZNF423, ZNF516, ZNF705D
